Organism: Homo sapiens
Source: Harmonizome dataset NIBR DRUG-seq U2OS MoA Box Gene Expression Profiles
Set type: drug perturbation
Association: gene-drug perturbation associations by differential expression of gene following drug perturbation
Measurement: gene expression by RNA-seq

Increased expression (1):
LGALS3BP

Set: CA-66-FY97_0.01uM
Dose=0.01uM, N-[4-chloro-2-[5-[6-fluoro-2-imino-3-(1H-indol-4-ylmethyl)benzimidazol-1-yl]pyridin-2-yl]phenyl]acetamide (Novartis, 54766360)
Link: https://pubchem.ncbi.nlm.nih.gov/compound/54766360
